# T cell proliferation genes or proliferation inhibition genes in CD8+ T s (primary-derived)

Organism: Homo sapiens
Source: BioGRID ORCS
Library: Brunello (human) (CRISPRn, knockout, Cas9)
Format: Pool, phenotype screen
Genes scored: 19114
Analysis: MaGeCK
Hit criterion: Score.2 (p-Value) < 0.05 OR Score.4 (p-Value) < 0.05
Study: Shifrut E (2018), PMID 30449619

in order to screen primary human T cells the authors introduce traceable sgRNA cassettes by lentivirus followed by electroporation with Cas9 protein, this technique is termed SLICE in their paper|authors use fluorescent dye (CFSE) to differentiate proliferating cells

Hits (3787):
HSPA8 RPP21 EXOSC6 LCP2 MYC CD247 NOP14 VAV1 RHOH DPH3 TAF1C TRMT112 CCND2 SH2D1A MARS1 FAU EXOSC8 CD3D NELFCD LCK LUC7L3 EIF2B4 LTO1 PHB1 VARS1
NOL10 TSLIG1 SLC35B1 ORC3 NAA10 WDR18 EIF2B3 CARD11 DHX37 DDX54 LAT EMG1 ALDOA GRPEL1 ARMC7 POLR2L ABCF1 NOP56 HUWE1 PSENEN RELA KARS1 SUPT4H1 NOP16 VHL
GFER BPTF RAC2 PTP4A2 GATA3 TELO2 TSR2 EIF3B TAF6 PRELID1 BMS1 PMPCA CD3E FOXO1 RPL5 RPL6 LRP10 FARSA CAPZB GART FBL GEMIN8 CCAR1 SLC7A6OS EIF6
STT3B POP7 GMPPB TP53RK EIF3I CCNH CCT7 NMD3 PHAX NMNAT1 TEX10 DHX33 QARS1 EID2 IRF4 YWHAZ EIF3H PGK1 TAF4 ERCC2 SEC61B YARS1 RPL38 TAF8 ZCCHC8
CMPK1 TAF2 IARS1 PSMG3 GTF3A EIF3C ALG13 PLCG1 EIF4E WDR77 CIAO1 AFG2B NOP2 CERT1 IMP3 RPL28 AK2 EIF2B2 NAF1 UTP3 EIF4G1 GPN1 UTP6 DAD1 ALG2
CDK6 TMX1 MED19 PRKCQ GRAP2 RASGRP1 THAP11 ZPR1 NHP2 ELP5 DCAF1 RMP64 SNRNP25 PHB2 HSPD1 GCLM UTP23 POLR3K NFS1 POLR1G SUN3 ATXN2L HAUS7 TAF1D ABCB7
POLR2E WAS CHURC1-FNTB PRMT5 NOB1 RPS16 CYTH1 NDC1 DKC1 CDIPT GARS1 CHORDC1 POLR3H DGCR8 HARS1 GNL3 EXOSC4 IARS2 ZNF114 XRCC6 TMEM127 WDR20 NAT10 ZRSR2 URI1
SMNDC1 OGT POLR3E RPL11 NOL6 TARS1 SRSF11 YAE1 DPAGT1 KMT2D TXNIP RXRB SENP1 MYBBP1A ZBTB35 CENPM RANGAP1 CD28 DUT INTS4 GTF2H1 EIF4A1 HSPB7 UTP20 RPS18
NIFK SRSF1 RABIF ANKRD54 CLCA4 MAIP1 OSGIN2 WDR24 RPLP0 CEBPZ SEH1L RPTOR WDR26 EIF2B5 PMF1-BGLAP RPL21 TTC27 RRP12 RPN1 TMEM41B HYOU1 JUNB MCM5 RPL31 PSMD12
ELP1 PAGR1 DIS3 CSK ATP1B3 ATP6V1F ZNF675 HSPE1 PHOSPHO1 RTF2 HSCB MVD GTPBP4 GCLC RPS11 GMPS PGAM1 RPS19BP1 SNRNP40 CPT1B EIF2S3 SDHB EXOSC9 SRP14 PSMG4
ZCRB1 EIF3J POLR3B PRPF8 CTPS1 RPS5 CUL1 PSMG2 CFAP298 EEF1G TXN TBC1D3D VPS35 ASH2L SMG1 EIF3CL RPS25 EIF3M CIAO2B NUP188 GTF3C1 HLX DHX15 LAS1L RPL8
RRP36 CLNS1A SNX3 NUS1 MED11 COG3 HSP90B1 IMP4 MMS19 RPL9 BOP1 XRCC5 NPIPB9 SART3 TOMM22 ISG20L2 NAA25 RBBP7 ANAPC1 SEC62 USP36 PSMC6 MON2 ZAP70 RPS28
DLST ROMO1 ZNF622 TMED2 B4GALNT1 TTI2 CRCP EIF3E AFG2A SNAPC4 EIF2S2 TPT1 VPS16 RSL1D1 ACOX1 ILF3 POT1 SRP9 PMF1 SPTSSA DCAF13 TOMM40 COG8 DDX27 CTU1
PMPCB WDR36 MED9 AIRIM ATP9B NUFIP1 EP300 BRIX1 CD36 PWP2 EXOSC2 EWSR1 PCYT2 GOLGA6C SMU1 PIK3CD DYNLRB1 LSM12 ATP6V1B2 PABIR1 SIN3A TANGO6 UTP18 KLHL2 NUP43
RPS26 ZNHIT6 LIAS RPL17-C18orf32 YBX1 TEDC1 RPS13 PUF60 SMC1A BUD31 POLR2K RPN2 SMN2 POLR1H NSA2 VPS52 DOCK2 CARM1 CPSF1 AOC3 SARS1 DHX8 VPS51 XPO1 AGAP6
UBE2I POLR1E WDR46 PRMT1 USF2 CCND3 MED8 TFRC FAM120A SLC25A3 E2F4 NXPE1 UXT LONP2 PDK3 PES1 MAK16 PIP4K2A CELF5 VPS35L RPS24 MEN1 ORAI1 TMX2 PFDN6
TIMM13 CDC42EP3 CNOT11 PRPF38B TSEN34 SRSF10 ZNHIT3 CREBBP FTL NOM1 ACTMAP RPL37 MST1L UBA52 FAM185A AARS1 F8A1 PPAN THOC3 ERCC3 AQR NAA50 NSMCE4A RPS8 ABCB9
SDE2 U2AF1 FDX2 SEC63 NOL12 NOL7 GBF1 RPS23 OXA1L CCDC59 VPS39 CD27 PDPK1 TM9SF4 CDT1 ZNF626 ZDHHC6 KRTAP5-1 SLC10A3 ENTPD8 EMC7 DCTN2 SACM1L STYX PSTK
TAAR1 MDN1 RAPGEF5 STAG2 SLC8B1 PDCD11 TAF12 TRERF1 YRDC CAMLG FBXL20 PSMB8 TBCE CDR2L PDRG1 DDX6 CMIP NOC3L JAK3 C20orf203 TMEM258 ADSL PSMA3 NAMPT KAT7
TCERG1 GOLGA6L1 FOXD4L1 TRIR ISY1 PAICS POLR3D REEP4 COMMD7 RBM17 EPHB3 SPINK14 TRAPPC1 LMNB1 EEF2 ATXN2 RNF31 LARS1 PELP1 GPN2 RBP7 POLR1C TOGARAM1 BLTP1 EXOSC5
RPL36 STRAP RPL35 HMGXB3 STON1-GTF2A1L PSMC5 INTS10 RPL18 UBE2K STRC MTHFD1L YPEL5 SNRPD3 AVEN CCDC22 DDOST TUBB8 NAP1L5 IMPDH2 LBH USP17L5 CAND2 PPIL2 MTHFD1 FSAF1
RGP1 NUBP1 INTS11 POLR3C PWP1 SPDYE3 RPL32 DDX56 DDX20 NEDD8 TCF4 RPL17 RPF1 TCAF2 CEP19 INO80 DDX49 GOLGA6L10 MED12 RBMX RRAS2 SYTL4 EPRS1 CENATAC NLRC5
STAT5A SEC31A FTSJ3 PPP2R1A APEX2 TMEM252 RASGEF1A SCAP KAT5 NPC1L1 JAK2 RRS1 SS18L2 DPH6 BCL10 GNL3L PAK1IP1 NIT2 FCRL6 NOC2L CERS1 SUPT6H MOCS3 EIF3A TMEM208
RBM7 SYMPK AFG3L2 VPS25 SERTAD4 YPEL2 ORC1 PGD COASY RPS6 HCFC1R1 ABCB5 LOC388436 EEF1A1 TTI1 ALG1 PSMB9 LINC03103 ALG5 SDHC KRT71 PA2G4 C4orf33 CDC37 BYSL
SPDYE2 RPP30 TUBGCP2 ITPKB TRAPPC4 GTF2H4 RABGEF1 SLC15A4 SLC33A1 TFDP2 WASHC5 RAB29 CWF19L2 PDIA3 BUB3 TVP23A RAB7A ZNF236 PDCD2 SHOC2 CLEC18A WDR43 IL2RG RANBP2 CEP170B
RHBDD3 LAMTOR2 WDR3 GDF6 HEATR4 CASP8 C2orf81 TOMM20 SLC26A5 SUPT5H TUBA1A EIF4A3 NLE1 RPL24 RPS10 FASTKD3 NOPCHAP1 TSLIG3C MLXIP MALT1 AQP4 EIF3F CYP2S1 ADGRG6 H2BC10
XPR1 RPF2 EXOSC7 MT1G RPS4X KRTAP10-4 PSMB4 SBDS GAGE12C RBM19 TRAPPC11 GPRC5C DPH1 SLC20A2 PHF5A ZBTB44 MPRIP ACSBG1 MICAL2 NPC1 RFT1 CTDP1 MCMBP MLST8 CWC15
THG1L GMNN ZC3H13 ZNF287 ZNF398 HNRNPA0 KRTAP3-1 FAM9A HNRNPD ATG3 RRP15 CCER1 TNNI3 UNC93B1 DHX9 FAM20B ELK1 C17orf75 CARS1 LRRC14B GPCPD1 TKT TAF10 NOP10 EIF3D
SH3GL1 PSMG1 STK11 TAF3 NELFB ACADL SFPQ NOTCH4 MIMS1 GGA2 OR7C2 FAAP100 UTP15 EFTUD2 NANS CCDC93 C12orf60 IDO2 OR2AT4 GEMIN4 CRELD1 ACAP1 UBA1 EIF1AX MAP3K14
CATSPERB IDH3A AP1S3 NOL8 VPS11 STAT3 OGA RIOK1 NBPF7P ITPA OR5K4 JADE2 ETF1 DIMT1 MAPRE3 LTBR NCAPG2 CINP ZNF547 AP2M1 AHCY ISG20 DHRS7 MTOR CNPPD1
VPS13A SNAPC5 DALRD3 AGK UBALD1 HIGD1C CCHCR1 TES KIR2DL1 MBTPS1 OR6S1 ZNF425 TBL3 DEF6 ASAP3 MOB4 TRIM49C LGALS1 ZP1 SEPTIN12 CARMIL2 NFKBIA RTL10 GYG2 CHEK1
CD3G PEX1 EIF1AD TSEN2 ROPN1 ARF6 RCVRN PNO1 HSF5 ATXN10 NECAB3 ABITRAM MBTPS2 PYROXD1 ZNF674 TMEM240 INTS13 SLC4A2 BORA SPATA31D3 CLYBL DCUN1D1 BBS9 CCNB1 ENO1
FAHD2A TAF1B TRAPPC3 CDC23 RAB9A INTS15 ACTA2 ELP4 DPP7 RPAP3 WASHC3 UBQLN4 RBBP6 PARN RUVBL2 CCDC141 RPS6KB1 ELP2 ABT1 ATP8B2 PFDN2 GOLGA6B IFI16 USP24 HNRNPF
CCDC86 BATF ACSL3 EIF3G URM1 ITGAL CYTIP RGL2 PRR27 ABCC5 TOR2A POLR1D PRMT2IP PPP1R3E TRPC4AP S1PR3 EGR2 RPS10-NUDT3 RPL27 REL AK6 GRB2 ZNF785 RRAGA TIMM23
KRTAP10-12 PELO DDX51 NLRC4 RPS3A HSPA9 GPR4 SRF TASL NUDCD3 UNC80 TSPAN16 PTBP1 MRPL2 TAMM41 SNRNP27 NIBAN2 DR1 KYAT1 ZBTB33 KRT17 GTF3C5 KTI12 CA8 CTDNEP1
SLC15A5 ANKH CTNNBL1 LSM2 MAMDC4 ZBTB6 SNAPC1 SERF1A GAGE12I LOXL1 EML2 SRPRA CENPK HS6ST3 CHRDL2 MED26 DNLZ METAP1 EAF1 CNIH1 PORCN LONP1 RAD1 RARS1 SRP68
BAZ1B SRP72 TRAPPC3L DISP3 TAF7 KIF13A RPS3 CGB5 MYO9B TP53INP1 PLXNB1 FAM91A1 TRPM2 PPP2R5A RPL10A RPL26L1 ITK PISD TXNRD1 RBMY1E DNA2 SLX4 TCHHL1 AFAP1 SPINK4
BRF1 USP37 CALML6 EHD2 CHD8 H1-1 TEC DPM1 TUBA1B SHQ1 POLR3A JOSD2 PRDM10 SULT1A4 AUP1 SRFBP1 ID3 PANO1 NELFA AVPI1 SP2 LMAN2 PSMD3 LYPD5 REV3L
CRTAC1 WDHD1 RAD21 TNS1 CALCA GDAP1 SIVA1 IGSF8 STAT1 POLR2C WDR25 DESI1 LAMP2 TRAF6 CA2 TRAPPC5 MOB2 OR51B2 DNMT1 DCP1B WASHC1 PFDN1 FNTA NPM1 TCP1
KIF5B PPP2CB PCDH7 TRIM43 RHOT2 SAMM50 MMP21 TM2D3 DYRK3 SMG7 EPHA5 VPS37A EBAG9 YY1 SRL EFNA2 TNFRSF14 SPOUT1 SCARB2 CCT4 CCDC88B RSL24D1 NGDN UTP14A NISCH
SMIM22 H2AX VTI1B GTF3C3 ANXA6 FOCAD XIAP ZMAT2 TENT4B FLNB PRSS8 ERMN CEPT1 PDHB FAM25C EARS2 NUTM2A PSMB2 PSMD4 ILF2 RNF150 CENPU POLR2J HYPK PRKAB2
CYB5B ATG12 THAP5 ZCCHC9 RPL37A CLP1 IDI1 PPM1B ATG13 RAB11FIP2 RPS6KA3 SOFU1 PCDH8 TLR3 ZNF492 DGKG KRR1 EXOC3 C22orf23 CUTA FFAR3 UBE2Q2P16 HAVCR1 COPRS XRCC3
ZNF497 ATXN7L2 CEP89 TREH PKD1L3 BEGAIN PREB KRI1 MCEMP1 GPR12 GPI ATP5MJ NOP53 SLC35F4 RFK FOS WASHC4 BANP PARG CIAO3 TRHR CST4 RPP38 PRCC ALPK1
LRRC39 POMT2 SDR39U1 PRP4K PRAC1 MRTO4 TAS2R60 CCL5 HDAC7 LIPE TIMM29 RPE SMG5 IAH1 ZFYVE27 SLC71A1 CDC20 CDC16 MANF PGGT1B KIFBP HSPBAP1 RTN4RL1 LRTM1 OR5T2
RNF141 TMPO CCNE1 IFT70A SLC5A3 OR6B2 MAP2K6 RPL26 SIGLEC8 DHX29 ZMAT5 ODAD2 XPNPEP3 CENPA CMTM7 CGB3 ZNF292 CALCB GOLGA8J ULK1 CABS1 FAM149B1 NDUFB9 ZNF296 PGBD1
DNASE1 MIER3 FHAD1 LRCH3 ANKRD46 POLR2B TOB1 IL20 CHST15 FOXH1 CATSPER3 CEP85 TRIM60 RFTN2 SRP19 YKT6 TYMS CBS SMC4 NIPBL RBM25 SYNM TARBP1 RAB6A DDX18
PFDN4 PELI1 CCDC174 ITGB2 RRP9 ATP1A1 MON1B PMVK UBL3 USP17L26 GPR50 SFI1 CLASRP NFKB1 OTOF SRPRB MEP1B GHDC TRAF2 GORASP1 RPL7A DSCC1 HOXB5 PSMD14 TSR1
NCSTN MTHFD2 PNPT1 PDE4DIP SURF6 GPBP1 WDR33 DNAJC17 VPS13D DNAJC8 RASGRF2 NXNL1 OGDH EXOSC10 SUV39H2 COL6A6 RPL15 KIAA0586 INAVA CD2BP2 GABBR2 DDX10 TBCK TBC1D22B PDZD11
NDC80 RPL23 AAGAB SYT5 SPEN AKR1D1 RCL1 IMMP2L RRM1 SAMD10 GRAPL-AS1 EXOC6B TAF1A RPS12 IRX3 HEPN1 ARHGDIB PRPF38A BUD23 PI4KB TAF1 GTF2H3 CRH NEDD1 KRT5
PRR21 GPR160 DCAF7 FPGS DPM3 GEMIN2 RTTN PIGK DSG3 SPTAN1 ZNF641 RAD51D PIWIL4 VPS9D1 ALG11 RPP25 COG4 SGCG MCM3 FERRY3 PPM1J ATIC GUK1 ZNF429 TSACC
ABCE1 OTUD1 H2BC11 ELAC2 SDHA RPS20 TMEM52 PXK POLD2 ICMT FOXP3 PRMT3 FARS2 MARK4 PRMT8 ZNF708 SLC4A8 UHRF1 CMTR1 SLC25A51 ARHGEF35 NSMCE3 GTF2H2 POLR2G GZF1
STARD6 USP39 FOXP1 RABGGTA SRPX CXCL1 EMC1 PPIAL4C RBM15 SAE1 HIRA ICA1 ELN PKM IKBKG PTPRJ LYRM4 GTF2E1 CNTN2 KANSL3 UBE2M MED7 GP2 FBXO5 GLP2R
NDUFS4 TM2D2 DENND1C OR51D1 DCUN1D5 NARS1 NCOA6 ATP11A MAD2L2 OR4S2 GFPT1 MAPK1 MED27 PAPPA2 WARS1 C19orf44 SELE ASCL5 SH3BP2 RETREG2 HMGCR AREG KLHL22 ANAPC11 C19orf38
SYS1 SOX5 GZMH ALG14 CCER2 DNAI1 POLI KLHDC8A KLK2 PHAF1 MAFK TRAF1 PTPRA TMEM65 TMEM244 TXNL4B UBE2T TUBB1 SCP2 FAM168A GOLGA6D AIPL1 E2F1 NOL9 PRKCB
DHX58 RAC1 TAF15 APPL1 C1QTNF6 ZFC3H1 TADA2A PDGFD RORB NAPB CGB8 RTN4IP1 CTIF RNF39 RSPH14 TBPL2 DOK5 SPINK9 UTP11 COXFA4L3 NUBPL XRN2 ASB18 DPM2 ZC3H7A
MIS18A MAGT1 SMIM13 PTCD1 PIGU PPAN-P2RY11 LINC03124 NLRC3 KLF6 KIRREL2 OR52I1 CARD14 GCNT7 CNOT9 ZNF570 TLCD1 PIP5K1B MFN2 ABHD16A DMRTC1 ELOVL7 SNAPIN PHOSPHO2 PPP1R2 PPP4C
MED29 GPN3 TM4SF20 PSEN1 EIF4B ZKSCAN5 CAPZA1 ZNF79 HIPK4 CELSR2 ABCD2 UTP25 CRADD CMAS RAPGEF6 MMP11 TAF9 ZNF350 NPIPA5 CXCR6 ADGRG7 CGB7 TBP SHMT2 CRTAM
AGTRAP SLC35D1 GDI2 POLR1A ZNF703 SMIM29 ZFAT PDE6C OR13C8 DNAJC9 LRRC30 CENPC TTC38 C4orf51 RPAP1 NBPF8 CXCR3 SNUPN DNAJB6 STRN3 CHUK WDR7 DDX47 ENOSF1 GALNT17
RAB35 RIOK2 SYK KRTAP5-7 PLPP4 SLC25A43 SRSF2 SLC11A1 PPP1R21 DELE1 EXOSC3 RNF167 CSNK2B SNAPC2 ZNF883 MASTL TSNAXIP1 PLA2G4F CELSR3 OPRL1 HEATR1 PITX3 MUC7 ZNF25 ABCA2
SKP2 ACAT1 ALG8 ZFTA C18orf63 RUMY1 CEP192 GTF2E2 MUTYH ATP6V1H NKAP UBA2 MARCHF8 MYL6B MLH3 TMA7 MAU2 SLITRK3 TSLIG3B SERPINA9 UBALD2 CCT6A SEC13 OTUB2 NCAPD2
DNASE1L2 ZNF707 ZNF324 ZNF74 ZC3H11A HEMK1 STIM1 EIF5AL1 ATP23 TAAR9 SUSD6 INPPL1 CACNA1G PRDM2 TCF7L1 KATNIP AJM1 AMY1C SLC2A13 ZC3H8 PLAC1 UBIAD1 MAP4K4 SSPOP NFIL3
HSD17B11 NPIPA8 TIMP3 RAD54B HSPE1-MOB4 SEL1L USP42 ATP5F1E WNK1 PCNX4 ZNF843 TPR APEH SZRD1 NDUFA5 PPM1M PLEKHB2 MYRF PDCD10 SLC9C1 PCBP1 SRC C1GALT1C1 PPIP5K1 SEMA6C
PATE3 SLC38A10 CNTNAP4 IPMK IPO9 PSMA6 SIK3 OTUD4 GINS2 IFT172 MAG CIMIP7 CCDC106 ARL5B NCOA2 OLFML2B RTCB ABCG5 CENPW SPMIP4 DNM2 C1orf94 HMGCS1 SDS PRSS46P
COPS3 ZNF524 ZNF385B MFNG IKBIP WDR83 LY75 IRF6 NCAPH2 RASSF7 BLNK CFHR2 AP1M1 BTRC YWHAH TRMT5 TAS2R31 VASP PPP1R15B TFF2 STKLD1 UPP2 TXNL1 AGMO ODR4
ATF5 NOMO3 GANAB BRCA1 NAA80 KRTAP4-5 GFM2 MB IL21R TMEM44 AGBL5 TRMT10B SMCO1 AP2A1 ESF1 N4BP2 WDCP FSIP2 L3MBTL2 PIGL BAG2 CDC25C EPHA1 RAB43 SLC7A1
IFNA13 GPHB5 LAMC2 GANC SMG6 ARL5C RPL3 CCDC6 DOP1A SART1 FEM1B AGAP4 H2BC1 TNFRSF1B BRPF1 THADA MPPE1 IL36G RPL13 TBX21 SETD2 SNX27 ATP5F1C APC EGLN3
BRAP PWWP3B DDTL TMPRSS13 SSX7 FAM25A OOEP PTCD2 G6PC1 OR11A1 TBC1D3C MKNK2 SLC4A7 SLC39A9 GSTA5 GTF3C4 KSR1 FKBP9 RMP24 PSMC4 DDX21 TMEM115 ZMYND19 CTAGE15 DDX42
P2RX5 LPGAT1 RNF157 SSBP2 FGL1 GOLGA8K NRDC PFKM RRP7A CD300LD NUP205 C2orf69 MTRR CMTM3 MXRA5 LPP OR5M10 UFD1 RBM34 PXMP4 EMX2 RNF113A TNFRSF12A SIX1 C3orf70
MFSD1 S100A7P3 IPO13 SEPTIN6 MSTO1 RBM23 TRIP6 RNF8 DSN1 CREM MPHOSPH9 CWF19L1 LAMA1 ERBIN TPRKB TMEM18 RPS17 TMED10 STH TM6SF2 MEF2A FAM157A STAB1 DNAAF10 BRCA2
ERN1 KLHL9 RAB5IF ATOX1 HPS6 TMEM121 ELMO1 KPTN FBXL15 C1QTNF12 SPDYE2B TAF5 BNC2 GPR34 ADAMTS17 SLC22A5 LRRC10B ADAMTS9 MLLT6 PTP4A3 RAP2C PDE8A ELL CDC37L1 USP16
TPM4 ATP6V0A4 RNF19B ADIPOR2 CTRB1 ZNF280D CDH7 UBL5 TFDP1 ACAP2 RCC1 GDPD2 43168 HES1 SMC3 UBE3C XCL2 SYVN1 UGT1A4 DYSF DEFB132 ZNF226 HS3ST3B1 SIGIRR URB2
NOP9 ERP27 ZNF607 FEN1 MFRP ZNF519 OR10Q1 NOTCH2NLA CDNF NIP7 VWA2 ZNF234 EIF3L RPAP2 PEX6 EXOC1 PRKD1 PTPRN ITFG2 VCF2 CPA2 AMELY ABHD14A OR14C36 NARF
ATP6V1E1 LAMTOR5 KAT2A SMCO2 DLG1 CPA3 AHRR EIF2A FOSB ERCC8 FOLH1 PDIA2 FLII SLC38A11 C2CD2L FNDC3A BCL2A1 ZNF671 RHOF CD209 RNF223 ALX4 XKR3 DOLK ANKRD18B
ELOVL4 RPS27L OR10W1 BCL2L2-PABPN1 TP53TG3D CD163L1 RPP40 TLR5 EFNB2 C2CD3 OR4C11 ELMOD3 ZNF273 RSPH9 RMND5A BRD1 TRIM44 PLK1 ESAM DNAJC19 EPS15L1 LZIC TTC17 AGAP2 OR5H1
CFAP210 GOLGA3 CLK1 NRM ST6GALNAC4 LINC02914 CTTN ARPC4 KIR3DL1 CDK7 OR2F2 WRNIP1 NINJ2 TMEM38B FEV ZNHIT2 SLC43A3 HASPIN CCNQ GUCY1A2 RIN2 CALML5 TEAD2 PFAS PTPDC1
SMIM24 NUMBL SSRP1 NEDD4 RNF125 TSPAN32 CPSF6 RWDD4 SMS CCDC25 SERPINB4 USP17L4 PHC3 TAL1 ORC6 CHSY3 ENPP3 RACK1 C5orf63 ANKRD42 RBSN SLU7 REEP1 IDUA KANK2
DDX31 COX7A2L ATP2C2 WDR49 COL14A1 LY6H TMEM255B BNIP3L SIKE1 INTS3 MAP1S ATP8B1-AS1 MLLT11 FBXO11 SDAD1 FBXW11 DNAJA3 CATSPERD FUT8 GDE1 CAVIN1 PRPF40A YIPF7 PLXNB2 PRRX2
EXD1 CDK13 LRG1 UBE2H NXPH1 KCNH2 AK5 GGT6 USB1 TMEM191C SUMO4 H3C7 RERGL AATF IFIT5 HERPUD2 FZD9 COQ9 MYH13 DLD CD300LF FRG2B BBS5 IFI35 TCF25
CRYZL1 CHRNA3 TOPORS SPATA33 UBAP1L ENC1 DCBLD2 TEX29 TMEM160 MED10 INSL3 DAND5 ZNF625 WAPL SLC4A9 PATL2 ZNF235 PPP1R10 RAP2B OCRL CIMAP1A COPS6 ROPN1L INCENP CYP3A43
FOLR3 TFPI SLCO1B7 CT47A7 PNMA8B CCT3 NHSL3 THEMIS PTK2B BNIP2 SLITRK6 TSPYL4 RPL10 LDB1 GET1 KLK3 CDC50A PVR H1-4 DNTTIP2 MTMR11 LINC03086 ZUP1 ABCG1 RTL3
PRG4 LACTBL1 RRAGB ACO2 EGLN1 TAF11 SLITRK4 TTF1 GBX2 ARHGAP8 OR1N1 BTBD6 C1QL1 C19orf67 NKTR PDE4D RNASET2 ZC3H4 ZSCAN23 PIGF DLX4 GUCA1B P2RY2 DEPDC7 TRMT61B
FAM32A GNAT1 CDC123 CYP8B1 SP8 NDRG3 EMILIN3 STOX2 SPATA8 ABCA4 COPB1 PTGS1 AGBL2 MYO7B SMIM8 OR52N4 H4C9 QSOX2 CCDC102B NLGN1 LGALS9C CCDC186 PCIF1 FUZ HOXB4
ANKRD20A3P TBCD AKR7A3 PTGR1 TEAD4 GPR139 MTMR10 KIF22 OXSR1 UBE2O MBOAT2 FBXL8 SPATA19 SELENOI H2AC12 SRP54 PC CXXC1 MRGBP RALGAPA2 GUCA1C PLAGL1 PPP4R2 ST3GAL2 PRDM14
NDUFB4 HOXA1 MVK ZNF804A FLT3LG CCZ1B GSG1 TMEM165 GTF2A2 ZNF7 SHISAL2A ABHD13 PSME3IP1 PELI3 TMED3 IFITM1 USO1 TMEFF1 TRAPPC2L GABARAPL2 UGP2 PLXDC1 LIMK1 CFAP119 ZNF221
TTLL6 CD96 NPAS4 FNTB GALR3 RBMY1B NHSL2 ERLEC1 DCTN1 ZNF845 SNURF DNAH7 PPFIBP1 POTEB VMA12 CPSF7 DTX4 PIM2 SEZ6L COX4I2 CEACAM1 IBTK PDIA4 TEX261 RBM42
SAA4 VMA21 LINC02210-CRHR1 MYB ZDHHC2 NNMT LMNB2 TOR3A EXOSC1 FOXD4L3 NR2E3 KDELR1 TDP1 TAC1 RNF133 HIGD1B TNFSF4 NSUN5 CSF1 WDR87 ALG9 DDX41 FANCD2 IFNW1 COPG1
SERPINA12 NKX2-6 LILRA4 BEND6 BUB1B SEPHS1 SIGLEC10 CACNA1I POLE4 SNIP1 ARHGEF25 HNRNPR ZNF669 DMKN SHOC1 RNASE13 ADGRD1 RNMT LAYN TUBGCP5 AHSA1 LENG1 NR1I3 CAMTA1 GABRR1
TRIM62 GBP1 KPRP F8A2 GMFG OR4K1 LYPLAL1 SCGB1C2 SCN10A GOLGA6L9 HAUS1 TAS1R3 OR6F1 TNF FRA10AC1 AIFM2 CHIT1 CHTF18 ITGB1BP1 ZNF790 VCY PLPP1 RECQL4 RUSF1 HBS1L
GPR62 SNRPA1 LTA4H COMMD6 IGFL4 PGAP6 SPRING1 DPPA3 DHRS9 CSHL1 POP1 TRIM23 ATP1A4 TMEM62 MMS22L PAGE2B ZNF417 HAUS2 PMAIP1 ANXA13 RANBP9 HLA-DRB5 SNAI3 ATP2A2 SPA17
WNK2 ABCF3 CIMIP5 SAG NMNAT3 C1orf87 PTGR2 OR10J1 OR2L3 ANKRD13D FRG1 PMS1 KCNH1 XPO5 CSN2 LRRN1 PNMA1 POF1B ITGB5 TNFAIP6 MDGA2 FLCN ALG1L2 TMC3 CYP2R1
TMUB1 CLIC3 CROCC INSM2 SNPH ZIK1 RGPD3 NSUN2 TMEM150C ZNF510 KLK7 VPS26B TRPM7 THBD MCM7 HOXA2 TCOF1 RBP5 UBE2E3 USF3 GRM4 SPATA31H1 PDX1 SH2B1 AMMECR1
SREBF2 NAB2 RSBN1L RPL18A NBEAL2 WDFY1 ZNF529 POM121 CREB1 CAVIN2 GPR107 GPRASP3 IQCF2 GTF2A1 NOC4L CDH15 CNOT2 DPP4 P2RY10 HINFP WDR62 ARL6 MAGEB3 GRAMD1C BUD13
DBI TANGO2 SALL4 PABPC3 TRMT1L CLEC4OP BICRA GPSM1 LILRB3 RPL39L ZNF556 TMEM132A SPTLC1 CTSW ACE PGLYRP2 PAX8 NSF GSK3A NBPF14 SYPL2 HSD3B1 ANGEL1 COMMD9 NPRL2
CBLIF HBA1 TCEAL1 TCF7 OXR1 RPS9 BICDL1 MGST3 CELF2 ARHGEF17 RNF225 MYH7 MED6 RELT RPSA RBM33 GRK7 EML4 POLR1B TIFAB NUTF2 APOE TACC2 CTAGE9 AGR2
OR10A2 BBS4 GNL2 KGD4 OR10X1 CLPS SPATA31A3 ZFP36 RTN4 SPAG11B ARHGEF38 TULP4 PTEN CASKIN1 RPS27 AGPAT5 C1orf141 MOB3A MDFIC FSD1 EMX1 ISG15 SUSD5 ST7 GPBAR1
RBIS B9D2 ZBTB7B CHERP MTM1 PAK3 APPL2 PRPF31 QRICH1 YJU2 AURKA PFKFB3 CABIN1 LIN7A POP5 GPHRB SERPINB11 TUBGCP4 SEPHS2 KCNIP4 NPIPB6 OR5D13 TAC3 CEACAM20 TBX15
TNRC6C GABPA TAOK3 NKX2-4 RPS14 ZNF132 TPH1 FCSK C12orf57 PDCD7 RBFOX2 SLCO1A2 ZC3H6 PRAMEF20 UMPS ANKRD34A NCOR2 RMND5B ETS1 EBP PPCS KIF25 POLH UGT2B10 NRIP2
STARD5 CSDE1 TAS2R43 TNFRSF13C CIROZ HMGN5 DAZ3 B3GLCT SLC6A8 MAT2B LAT2 ZNF597 THOP1 FLVCR2 CENPV RGMB PIGQ DDB1 HEXA HSDL1 ZNF45 LTAP1 GON7 PLAC8L1 MEGF11
LINC01620 FAM81A SGCZ ZC3H12B CDH13 ENPEP ARHGEF16 MAP1LC3C FIZ1 CTU2 OR5I1 ZBTB11 ACY3 RTP5 TSLIG3A CLVS1 INO80D FREY1 CXorf58 DDX39A CTSV DROSHA APTX TKTL2 HDAC4
CBL KLK6 PRKCSH FOXI1 SUZ12 GATA2 RABGGTB MANBAL REST GABRP PPAT DENND6A ZNF260 MXRA7 PIEZO1 SH3BP5 NRG1 KPNB1 SAMSN1 SMO FFAR4 ARB2A LCMT2 SCIN PCDHB8
43162 ZNF620 GCHFR S1PR4 H1-6 ITSN2 ZNF691 EPG5 IFIH1 ANKS1A TMOD3 RNASE1 NES AMER1 RBM22 TAGLN HNRNPUL1 BGN RAB25 ZNF256 BCKDK EMC8 ZNF317 KRT76 PRKAR1B
COL26A1 GBE1 FOXN1 TRABD2B COTL1 JMJD6 RTN4RL2 LRATD1 GRM8 CDK1 KLK1 AKAP10 TOPBP1 FETUB ABRACL TJP1 SPCS1 PPRC1 C6orf89 CT45A5 CRYBA2 DLX1 HARS2 ARRDC5 OSCP1
LIN52 HOXB8 CCNT1 USP2 NCOA5 VDAC3 PAK2 CPNE3 CAD TMEM82 FAABTP CAMK1G MARF1 SLC2A4RG PIGX MAP7D2 NEFM ATP6AP1 ZNF479 HDAC8 KLHDC1 EDIL3 PLXNA2 ASB8 ST6GALNAC6
TK1 RAB3IP TEX13B MTA1 ST20-MTHFS HNRNPC ZNF281 TGS1 ADM2 LY96 PTK2 STK32A MAGEB1 PLET1 OCIAD2 AKAP6 MAT2A GLIPR1L1 BTN1A1 RAB44 CACNB4 WFDC11 ZNF200 NFATC4 MCC
NOTCH3 PRR20D SRRM5 SLC6A12 PTAR1 SND1 SNX29 CIB2 GOLGA8A PURG INTS14 LAMA4 ACP1 BIN3 DDX1 43161 DCDC1 TIGIT MTF1 ITFG1 FXYD4 IFNAR1 ANKRD62 ZCCHC4 ZNF596
SUMO2 TLCD4 PTCD3 FGFR4 DES TBX4 SLC25A40 SPINT3 CCDC12 IPO11 RPS2 TMEM184C FOXN3 DHX40 GALE FILIP1L BANK1 MORN3 PDE11A FRMD3 ZNF133 PSMD2 DDAH1 ZNF835 MAD1L1
GPKOW NUP153 ZNF324B IL21 NMI KYAT3 SLC4A5 BECN1 TMEM179B OSGEP RBAK-RBAKDN EFCAB6 KIAA0319 SPSB1 PTPMT1 OSGIN1 MICB TRIM28 RPL22 DND1 SHLD2 ZNF141 BPIFA3 MBNL2 PSME2
FSD2 PLAGL2 MSH3 ZGRF1 PDK2 RNF32 SKA2 POU2F1 VMA22 ELP6 ACE2 CNPY4 HLA-DQB2 SIM1 CYP2J2 IVL KRTAP6-3 MX1 HSBP1L1 RPRML BRSK1 TENT5C HTR3D MYOZ1 SPCS3
HAAO REP15 BPY2B PCDHGA10 SLMAP NUDT7 VPS18 STXBP6 OSBPL8 MCM4 AIM2 PRR13 GPX2 PLSCR4 MAGI1 LRGUK PMS2 LRRC37A SSX2 SNX8 PTPRG CATSPERQ MGAT4A NPIPA3 SLC30A5
WAC HOXB7 POLR2F RGL4 PLBD2 KRTAP6-1 GPR137C EDARADD SALL1 OCIAD1 ENPP1 CRTAP POU4F1 VAT1L FAM217A AQP2 SP3 RPL12 KRT15 SGO2 RBM28 ZNF98 GLRB RUNX2 LCAT
ARID3B PRKD3 HMSD ZDHHC22 DBF4 CDKN2B NDST4 OR13A1 TMOD2 WDR74 ARMC8 C2orf42 PDS5B LAMTOR3 ROBO4 LHX4 USP17L20 MT1HL1 ZNF322 YWHAB DDX52 CLTC ZNF26 MBD3L2 REM2
HS3ST6 USP8 RUBCNL TYW3 IVNS1ABP SMDT1 GPBP1L1 GTPBP10 43346 TRPC3 SLC10A1 DNM1L C5orf22 FUS MACIR TRIM48 PSTPIP1 GEMIN5 QSER1 OR1Q1 CA1 OXCT2 SPACA7 SNCG RAB28
PTPRC SOWAHC SYT15 BTF3 KCNS3 ARHGAP4 MRE11 KLHDC9 S100A14 ZNF581 ZNF880 TM2D1 PYCR1 SEC14L1 CCS SRBD1 CSE1L TARBP2 ITSN1 REV1 SUGT1 FAM157B NFKB2 GET3 COL3A1
CNTNAP3B PHF19 ZNF30 ATP5MGL ATP13A2 ENTREP2 EEF1AKMT2 CLEC4F RPS4Y1 DEFB107A CTDSPL2 RECK PRB2 SNRNP200 RIN3 HES5 SLC35E1 EXOC2 MMACHC HECTD4 CHST10 DCAF17 RFFL MAN2C1 DRC2
CYP1A1 PLSCR3 PIGT SLC26A7 SKIC3 CD79A KLHL35 NCBP1 ARMCX6 DBNDD1 RUVBL1 IL15RA TMEM61 OR11H4 TSPY4 COL27A1 HUNK GPC2 PRR20E ELOVL1 CH25H ZNF792 SPANXN1 DCAF16 ZNF654
P2RX6 BRSK2 ANHX BTBD9 VWF DACT2 SIGLEC5 CASS4 SQOR LRRC25 FAF2 RIMBP3B TIMELESS CRACR2A DHFR PSG3 CHST1 PCP4 C6orf141 RASGEF1B AGAP11 TIGD7 SYNC NHSL1 CKS1B
MED18 SARNP CCR8 ZNF660 TMEM69 EAF2 GLE1 AP1G1 ARL14EP REX1BD DDX60 RYR1 WDPCP RBCK1 ESYT2 DPPA5 FBN3 SPTY2D1 LMO1 FCGR3A ZNF493 SCGB2B2 TBC1D16 GGTLC2 RRN3
PGAP4 CFAP53 DGAT2L6 LSM11 NCOA7 AKAP12 SLAIN1 FANCD2OS CNDP2 TRPC4 ATP1B4 GRIN1 SERPINF1 GPR171 DNAAF6 AP1S1 CIB4 OR56A5 TSSK4 CLSTN2 FBXO31 KIF3C CXCL13 SDR16C5 DPYS
CELA3A RAD51B OR5AS1 TBK1 VRK3 ZNF619 OR5M3 ZG16 DCTD TAS2R5 APOOL SAMD14 AKAP9 MAP1A OR5D14 PMM2 PCED1B APELA TMPRSS7 LNX1 TGM6 EPSTI1 HABP2 ZNF354B ARHGAP29
SPINK1 CROT RPL7L1 SRSF3 IL2RB P4HB VDAC2 DNAAF2 MAX NKX1-2 RASSF10 OR1I1 C21orf140 ETNPPL EPHX2 ZAN CEP43 COLEC12 CCR6 LINC02693 ZNF90 SYT10 PREP MISP NPY5R
ZNF414 IRF7 STN1 NAV1 RNF214 STOM ZFP2 C19orf18 ADAP2 ZNF555 COA7 PKDCC CATSPERH MRPS18B CD81 OR6C76 DICER1 SLC2A12 PARVB FBXO42 CYS1 BCS1L MKRN2OS OR10A7 FPR2
WASHC2C ERVFRD-1 DUSP2 FYB2 BSCL2 SLC25A41 LRRC55 KIF2A OR7D4 TMCC1 AP3B1 CHCHD4 TREML1 FCER1A NAA15 NCDN FAM193A MEDAG TIMP2 TUFM DEGS1 FGD5 CATSPERG FAM117A DCTN5
HMMR TMTC4 PUM2 CHMP1A FUT7 REPS1 ZW10 IRF1 KRT25 LDAH IGSF6 SFXN3 SCNN1B TAF13 SSR2 SIGLEC7 SYCP3 ZNF181 FBXO47 TRAT1 TEF IKBKB ZNF396 BMP15 PRX
WASF3 TRMT9B SPIRE1 LSM4 SUN1 TMEM129 PRSS48 DRICH1 DUXA FMO3 TMEM97 CCDC74A DAZL ADAM33 TASOR2 PLCE1 MAPK3 ABCB1 CLPTM1 PCARE PYGO2 ITPR1 SLC25A5 RAB5A PKIA
ACTR10 ACKR3 GBP2 NFIB LRRC8B TSPO FANCE TOMM20L ING3 TMEM91 CCDC81 GFI1 VPS26C IL1RAPL1 CCDC14 PEX2 SIGLEC9 RBM24 43344 AMD1 GALK2 RAX ZNF638 PTF1A QRFP
MYO15A TRIM21 NR2E1 TBC1D20 RAB24 IL17F FAM78A USP12 TRPV6 SLC25A25 TBC1D19 PRDX6 CADM3 SASH3 H3-3B ERAS CPSF2 OR2A5 HSPA1L CLEC1B UROS SUPT3H ROBO2 USP21 TRIM67
TERT MTREX DNTT ZFYVE19 TIMM22 OR10P1 CIMAP3 RGS12 INHBC C9orf72 TMEM126B OR52E2 API5 TMEM42 RASSF2 FAM110A SCPEP1 CLEC2B DHRS4L1 TMEM130 TRPS1 ASB10 GRIK4 GDI1 NCOA4
SH3RF1 MRPS34 METTL16 ZZEF1 ZNF616 CPN1 IL17RC PINX1 LARS2 ZNF12 GARNL3 GABBR1 LRRC49 VIRMA VCAM1 OR5B3 TPK1 IGFN1 OR9G4 OR2T2 NECTIN1 HOXA13 JMJD4 SF3B1 CRACDL
FCF1 BCL2L2 CNST LINGO2 PURA ZNF687 ZFAND1 ERICH3 TSNAX TOP3A POU2F3 PPFIA3 PPP2R5E SCRT1 EPGN NFAT5 REDIC1 CCDC137 OR5F1 SLC5A7 GPR18 OLR1 ADPRM ARL15 SPMIP2
TMCC3 TIMM9 NDST1 CD164L2 ELK3 PRR35 OPN3 EFNA3 ANP32CP SLC43A1 ERAP1 SLC20A1 VCP PRSS2 SPRR2B RPLP2 FSTL1 MICALL2 TBCC CDC25B MEOX1 QTRT1 BTG4 CRYGD NRDE2
PIP4P2 JKAMP PHF20 LGALS2 SHISA9 PIERCE1 CNBP SCG5 TNFRSF10A HYAL3 ANXA11 CPEB4 MT1H PJA1 OGFOD3 FIBCD1 RNF183 PPM1E RABGAP1 EMP1 TMED5 STK17A EEFSEC MMP13 TMEM151B
HOOK3 LRRC46 LDLRAP1 APLF GINS4 BNIP5 CCDC33 CEP131 CSNK1G3 OR2D3 HBD PPT1 GNPDA2 CDH1 UPF1 ABHD17C PTCHD3 SSB ESPL1 RGS21 MID1IP1 SLC2A5 HIP1 CLCN3 PSMB3
NDUFA7 AKR1B1 TMCC2 OR7A17 TOX2 PRSS1 HLA-DQA1 IGFL3 CRYM CSF1R TMEM60 LRRC75B SACK1H S100B ASPSCR1 YIPF6 ZCCHC17 MUS81 MYPN PCDHGC3 FGF7 TENT5A C10orf105 SLC6A18 NR5A1
MYO1B SPRYD3 THTPA RUNDC3A AADACL4 UPP1 BCO2 NLRP4 ZPBP2 PLPP2 WDR55 IL32 TROAP TOP1MT NUDT18 OMA1 CDCA7L POM121C MAF SORBS1 SCGB1C1 LEO1 GARIN1A SF3A2 PFKFB2
KCNQ3 SPPL2A LSM5 PTGER3 BAG3 PSPH ZNF285 SYNPO2L TRO BANF1 DOLPP1 SLC35C1 CHN2 ART3 HLA-V LSMEM1 PLOD1 RTF1 STRIP1 NCR3LG1 DBN1 PYM1 GINS3 FABP2 NEK4
PGGHG ZNF778 CCDC74B AIP RNF26 PDXDC1 DHDDS ELL2 PRR3 NR2C2AP NAA30 CD22 TMBIM4 PEX16 EPHA4 SLC25A37 NOVA1 COMMD2 CCDC24 SAYSD1 PHF21B DNTTIP1 CNTN4 ST8SIA2 MSANTD2
ABHD4 SULT4A1 CD38 MAGEB6 ZNF681 MACF1 C1QTNF2 C1orf115 SIK1 NACAD GRIK1 HNRNPCL4 SLC15A1 ORC5 KPNA7 MPLKIP SDHAF2 SLC13A4 PDLIM7 RDH12 LTN1 ZNF683 SLC46A1 RXFP1 ABCC8
LYPD4 LIN28B SEMG2 FGF2 MRPL10 HSH2D RGPD8 NANOG DPH5 DRD2 OR4F4 LMBRD1 ANKRD23 GRM3 SMG9 CPEB2 SUN2 TANC1 INS CLIC2 FKBP4 KLHL5 GOLGA6L4 ANKUB1 HDAC3
SNRPB ARGLU1 SVBP ZSWIM7 ACRV1 NGB INHBB ARRDC4 HES4 ATP5IF1 FAM131C MLC1 UHMK1 CCL4L2 LOC403312 MTBP MTNAP1 DCAF8L1 GGA3 SPACA5 CLTB RC3H2 SERBP1 TMEM14B FOXM1
RRAD VRK1 TRAPPC6A NKRF EVA1C GGT1 VPS41 KCNJ12 CAMKK1 SERPINB5 GNRH2 SNX1 ELANE SQSTM1 EIF5B RITA1 GPR162 OIT3 CNOT10 EPS8L1 TRMT2B DEFB128 RAB21 SMYD4 CENPBD1P
C1orf167 MATN4 WBP2 GRK6 TTC23L HSPA5 CDCA7 RPL3L C6orf118 ASB3 GLS2 INSR MAEA MED17 RNPC3 ANKRD13C-DT CGB2 MIR1-1HG LHFPL5 UNG LIPT2 SULT1A3 NFX1 RNF175 IL13
TENM3 USP5 TMEM14A CTBS CYTL1 PRAMEF8 LTB C11orf24 TMEM138 ZBTB2 DHRS4L2 COX8A MEI4 C19orf53 BRPF3 HDAC1 ZNF32 REXO2 GOLGA4 CDCA3 LKAAEAR1 KRAS PRAMEF2 PRUNE1 NUDT5
ITPKC KLHL8 KLHL15 DMXL1 FXR2 ARHGAP27 COG1 PBRM1 MAP4K3 DUSP1 CPQ ASPM POLD3 SNRPE SHANK3 GATA1 VPS33B KMT2C RFX6 MYO18A TNP2 FCRL1 KLK8 HLA-DMB SI
VLDLR ABHD15 RAN CCT2 CBARP ZNF219 SCARA5 ZNF367 FHIP2A MRFAP1 ARPC3 OR4F3 FADS1 RFC4 MTX2 FAM86C1P CTR9 IFNB1 AP2B1 NTSR2 MIER2 GCK RFX1 STAC2 LRBA
BAHD1 DUOX2 TENT5D SLC43A2 ZNF174 SLC37A3 OR4C46 SHLD1 ARPIN-AP3S2 IRAK1 MSR1 WDR45B PIK3C3 CDKN2D ANKRD60 CCDC9B SMIM12 RPL4 CXCL17 GUCA1A PRR14L CRP STOML2 METTL3 SDHD
GCNT1 CLRN2 FMR1 SF3A1 BEAN1 PSG7 CCDC47 SSR3 ZNF800 PER2 FBXW10 PRKD2 ERP29 SLC17A1 CFAP74 GALNT18 BAGE2 POC1B-GALNT4 CCDC17 IER2 OR51M1 RPGRIP1L ZNHIT1 SCARB1 MMP25
MORN1 CHPF DUSP10 CCL4 ZKSCAN1 PSME1 CERS4 RAD54L MYT1L ZNF444 LRRC8D MTRNR2L2 OR4N4 POLR2A MPO TGFB1I1 OR5A1 CIRSR DRC11 OR2F1 THRB MCM6 IRF9 IL17D MRPL22
TSPY2 IMMT SSPN ADPGK HEATR5A CFAP263 SLC7A2 TSSK6 TMEM14EP RIN1 TRIM27 AMY2A HEY1 NUP98 AKIRIN2 SPPL2C TIMM50 ANAPC4 NIBAN3 BMAL1 C2CD5 CERCAM SLC39A14 SLC11A2 BCCIP
PATJ TNKS OR8H1 NKX1-1 CSF2 OTUD7B PAM MICU2 TEX13C LSM7 SRARP PRR9 CIMAP1D MTA3 KIAA0408 DLGAP4 NBN OR2AE1 UTP4 RB1CC1 ZNF816-ZNF321P GUCY1B1 GPR156 PBX4 SPACA5B
DPT SEC22A LRRD1 ACP5 MEMO1 LGALS4 RCN3 EIF1B SELP MAMDC2 CAPN10 TMEM158 SNTA1 NBPF11 CA3 TLN1 EGR3 LIG1 SERPINB7 ZFP69B CNBD1 RAD9A CST7 LCE3E MAP3K7
ZNF329 CD180 RHNO1 RBM47 IFT25 SH3GLB1 SEC16A MGAT1 GPHN GKN2 EIF5 TRIM9 ZNF284 BIN1 RGS13 DNAJA2 SH3KBP1 ZNF780A EIF4EBP2 EGF DNAH2 PGAP1 CRX CD5 CBLB
TNFAIP3 CDKN1B UBASH3A ARIH2 TMEM222 RPRD1B RASA2 SOCS1 CD8A ELOB MEF2D DGKZ

Cells: CD8+ T s (primary-derived) (Regulatory T cell)
Setup: Timecourse, 6 Days
Phenotype: protein/peptide accumulation
